Gene set: Rostral And Caudal Serotonergic Neuron-Enriched Genes PMID20071532
Species: Homo sapiens
Database: Enrichr library HDSigDB Human 2021
Study: PMID:20071532
Set type: gene signatures collected for Huntington's disease research
Resource: https://www.hdinhd.org/

Genes (253):
ABLIM3, ABTB2, ACOT9, ACSL5, ADAM23, ADGRA1, AGO2, AHI1, ALCAM, ANKS1B, ARHGAP24, ARHGDIG, ARMCX5-GPRASP2, ASB4, ASIC2, ATP8A1, BAIAP3, CACNA2D1, CACNB2, CALCR, CAMK1, CAMK1D, CCDC112, CCDC149, CCDC184,
CCDC3, CDC50A, CDH22, CDYL2, CERS4, CFAP144, CFAP144P1, CGREF1, CHGB, CLCN3, CLMN, CMTM8, CNP, CNTN1, COBL, COMTD1, CORO1A, CPNE4, CPQ, CRB1, CRTAC1, CRYBA2, CYP4X1, DACH2, DDC,
DIPK2A, DISP2, DNAH1, DNAJC12, DSEL, DUSP3, DYNLT3, EBF4, ENDOD1, ENPP4, ERO1A, EXOC6, FADS3, FAM181B, FAM184A, FEV, FGD5, FGF14, FOXP1, FRYL, FXYD7, GABRA5, GALNTL6, GATA2, GATA3,
GCH1, GCHFR, GNAI1, GNAZ, GNB4, GNG4, GPD2, GPRASP2, GPRIN2, GRB10, GRIA4, GRIK2, GRIP2, GSN, GYG1, HACD1, HBEGF, HEPACAM2, HK1, HMGCLL1, HSD3B7, HSPA12B, HTR1A, HTR1B, ICA1,
IGFBP5, IRS1, JAKMIP1, JAZF1, JPH4, KCNB1, KIAA0930, KIF26A, KIFC3, KLHDC8B, KNDC1, KRT1, LCORL, LDOC1, LGI3, LMX1B, LRRC3, LYRM9, MAOA, MAOB, ME1, METRNL, MGAT4C, MMP16, MYO6,
NALCN, NAP1L5, NDN, NEBL, NECAB2, NEGR1, NETO1, NFE2L3, NIPA1, NKX2-2, NLN, NR3C1, NRG3, NRSN2, NUCB2, OPRL1, OSBPL10, PALM2AKAP2, PCBD1, PCDHA1, PCDHA10, PCDHA11, PCDHA13, PCDHA2, PCDHA3,
PCDHA4, PCDHA5, PCDHA6, PCDHA7, PCDHA8, PCDHA9, PCDHAC1, PCDHAC2, PDE2A, PDE7B, PDS5B, PEG3, PENK, PLCXD2, PLPP2, PNMA1, POMGNT2, PPM1M, PPP1R17, PPP1R3E, PRKAR1B, PRKCB, PTGER3, PTPRN, PTPRN2,
QPCT, RAB21, RAB3D, RAB9B, RALYL, RCAN1, RCAN3, RESP18, RETREG1, RIMBP2, RIMKLA, RIT1, RNF112, RRAS2, S100A10, SAMD4A, SCG2, SCN3B, SCN9A, SDCBP, SEPTIN8, SLC10A4, SLC16A2, SLC18A2, SLC2A13,
SLC35D4, SLC6A1, SLC6A4, SLCO3A1, SMAD2, SMARCA1, SMPDL3A, SNRPN, SNURF, SORCS3, SPCS3, SSBP2, ST8SIA3, ST8SIA4, STX1A, STXBP5L, SV2B, SYP, SYT1, SYT17, TAF9B, TGFB1I1, THEM4, TMED8, TMEM150C,
TMEM164, TMEM176A, TMEM176B, TMOD2, TOX, TPBG, TPD52, TPH2, TRAM1L1, TRANK1, TRIM36, TRPV2, TSPAN17, TUNAR, USP27X, USP29, VSNL1, VTN, VWA5A, XRCC4, YDJC, ZCCHC12, ZCCHC18, ZDBF2, ZDHHC24,
ZFPM1, ZNRF2, ZWINT
